Set: AE-06-JY57_0.01uM
Species: Homo sapiens
Database: Harmonizome dataset NIBR DRUG-seq U2OS MoA Box Gene Expression Profiles
Description: Dose=0.01uM, Argyrin B, Inhibitor of mitochondrial translation targeting GFM1 (Novartis, 9940787)
Link: https://pubchem.ncbi.nlm.nih.gov/compound/9940787
Set type: drug perturbation
Association: gene-drug perturbation associations by differential expression of gene following drug perturbation
Measurement: gene expression by RNA-seq

Increased expression (23):
THOC6, CPA4, DTYMK, RPL41, CSNK2B, RPL13A, TUBB, HSPB1, SNRPB, RPL36, CLTA, VPS28, CAMK1G, RPL38, UBB, LGALS1, RHOG, UBA52, TMEM258, RPS28, COX6B1, NDUFV3, RPS21

Decreased expression (6):
- IGF1R (insulin like growth factor 1 receptor)
- GINM1 (glycosylated integral membrane protein 1)
- PTDSS2 (phosphatidylserine synthase 2)
- MBOAT7 (membrane bound acylglycerophosphatidylinositol O-acyltransferase MBOAT7)
- RXYLT1 (ribitol xylosyltransferase 1)
- GNB1 (G protein subunit beta 1)
